# PTCH1

Organism: Homo sapiens
Source: CM4AI KOLF21J CRISPRi Gene Perturbation Atlas, Harmonizome

Up-regulated genes (226):
ABCA10, ACTR3C, ADAM29, ADAM7, ADGRD1, ADGRE3, ADGRG1, ADH5, ADPRH, AKNAD1, ALDH3B1, ALG12, ALLC, AMN, ANAPC16, ASCL1, ATOH1, ATP2B4, AVPR1A, BDKRB2, BTN3A2, C11orf87, C20orf144, C4orf51, C8orf89,
C9, CAPRIN2, CCER2, CCNA1, CDH10, CDK8, CERKL, CES3, CFAP184, CHRD, CISD2, CLEC4D, CLIP1, CLOCK, CMC4, COL11A2, COL6A6, CPO, CRIP2, CSNK2A3, CST11, CYP2E1, DAOA, DDX24, DNAH2,
DQX1, DTNB, DUSP9, DZIP3, EEF1AKMT1, EFCAB3, EFEMP2, EPHX4, F2, FAM167A, FAM180A, FAM216A, FGF8, FGFBP2, FKBP6, FKBP9, FOLR1, FSTL3, FUT6, GATA4, GBA2, GJC2, GMCL1, GML, GNRH1,
GOLGA6C, GOLGA8R, GPNMB, GPR150, GRIFIN, GRIN1, GRPEL2, GSDMA, GSG1, GXYLT2, H2AP, H3C4, H3C7, HES3, HHEX, HMX2, HS3ST4, ICAM5, IL12A, IMPG2, INSL3, IRX1, ITGAM, KCNA6, KCNAB3,
KCNJ9, KCNMB1, KISS1R, LCN2, LILRB3, LOC124903233, LONRF2, LPO, LRRC74A, LTA, LTF, MAL2, MAPK10, MATCAP2, MBLAC2, MBNL1, MFAP4, MILR1, MOBP, MPZL2, MUC16, MYO16, NAA11, NDUFA1, NELL1,
NEU4, NLRC4, NLRP10, NPFFR1, NPIPA3, NPIPB12, NUTM1, NXNL2, OAZ3, OC90, OLFM3, OR10G3, OR51I2, OR52E5, OR6J1, PADI4, PAGE4, PAQR4, PCDHA7, PCDHB8, PCDHGB4, PDCD2, PDE6C, PLS3, PNPLA1,
POU1F1, PPT2, PRKCI, PROB1, PRR29, PRRT1B, PTGER1, PTGER4, PTGFR, PTPRF, PWWP2A, RAB13, RAB7A, RAET1E, RELN, RGCC, RHCE, RIMBP3C, RNF8, ROM1, RORC, RPS6KA4, SACK1A, SEMA3G, SERPIND1,
SFTPB, SGCB, SLC22A9, SLC30A10, SLC35G5, SLC4A9, SOST, SOX11, SP100, SPATA31G1, SPTSSA, STON1, STXBP5L, SUCLG2, SULT2B1, SUN3, SUSD2, TACSTD2, TASOR, TBX5, TDRD3, TEK, TIMP4, TMEM100, TMEM255A,
TMEM52B, TMIGD2, TMPPE, TMPRSS7, TNFSF10, TNS4, TOPORS, TRAF3IP3, TRAP1, TRPM2, UBA1, UBQLN4, UGT1A8, UGT2A1, UQCRQ, VCX3A, VEGFD, VSX1, WDR93, WFDC10B, WNT11, WT1, ZBED6, ZCCHC18, ZIC4,
ZNF441
